Organism: Homo sapiens
Source: Harmonizome dataset CMAP Signatures of Differentially Expressed Genes for Small Molecules
Set type: small molecule perturbation
Association: gene-small molecule associations by differential expression of gene following small molecule perturbation
Measurement: gene expression by microarray

Increased expression (98):
KCNN1, USP11, PPP1R16B, APBA2, INPPL1, OLR1, CAST, TRA, SLC23A2, IL24, CDK19, EGR2, CD38, PLOD2, ATXN7L3B, NIPAL2, FAM13A, PLSCR1, POLD4, DHX9, CIITA, SDC2, BEX1, RIN3, FAM111A,
TSPYL2, CACFD1, AXL, SH3BP2, PHF8, MOB3B, TPST1, MXD4, RGS16, GNB3, PRRC2B, SLC2A3, LPXN, DOCK4, CCNG2, PECAM1, NR4A2, BATF, IL1B, FTH1, LPAR1, PLEKHO1, CXCR4, CCL20, ACRV1,
TBC1D22A, RGS1, CWF19L1, TREM1, RAB31, LINC00339, GNG11, MICAL2, TRAF1, ADAM8, CD86, ACAN, ABCA1, PLCB1, RHOBTB3, SGK1, PRKCSH, LETM1, AMBRA1, RIPK2, SAT1, KRI1, TCTN1, ANXA1, CPNE3,
BAIAP2, GSK3A, EPB41L2, TFAP4, ADAM30, EPHB6, SLC6A8, IL1RAPL2, FES, ATP11A, SAP18, ZSWIM8, IER3, TNFRSF21, HTR4, KAT6B, CYLD, CLDND1, PDLIM7, LUZP1, FZR1, ARRB2, EFNA5

Decreased expression (97):
AKT1, AP1G1, AP5S1, ASB8, ATAD3A, BATF3, BRD9, C12orf43, C1orf174, CCNA1, CDC73, CDK5RAP1, CEP85, CHAC1, CHORDC1, COQ8A, CTH, DNAJB14, DNAJC24, EBNA1BP2, ECI1, ECT2, EIF4EBP1, ELP5, ENDOG,
EXOSC5, FAAP100, FBXL14, FBXO5, FCHSD2, FOXK2, FPGS, GCLM, GNE, GNG10, GOLGA3, GPS2, GTF2IRD1, ICAM3, IFT57, IMPACT, LGR4, LIAS, MAGOHB, MATK, MED24, MLST8, NACA4P, NDST2, NDUFB6,
NOL6, NSMF, NUDT9, OGFRL1, PARG, PCOLCE2, PCYT2, PFAS, PISD, PLA2G12A, PMM2, PRMT3, PRPF38B, PSAT1, PTPN4, PTPRCAP, PUDP, PYCR1, RARS1, REPIN1, RNF220, RPIA, RPL23AP32, RRP1, SEH1L,
SLC29A2, SLC9A8, SMS, STK26, TBL3, TEFM, THAP11, THOP1, TIMM44, TMEM14A, TMEM177, TMEM267, TRHDE, TRMT11, TSC1, UBE3C, UPF3B, USP6, WASF1, WDR12, XPC, YEATS4

Gene list: terbutaline-1585
